Gene list: pilocarpine-5341
Species: Homo sapiens
Database: Harmonizome dataset CMAP Signatures of Differentially Expressed Genes for Small Molecules
Set type: small molecule perturbation
Association: gene-small molecule associations by differential expression of gene following small molecule perturbation
Measurement: gene expression by microarray

Increased expression (100):
ABCA12 ABHD6 ANKRD26 ARC ARL2BP B4GALT7 BAHCC1 BAIAP2 BMP4 CACTIN CAMK2G CBLB CD58 CEP164 CFAP410 CHKB CHPF2 CNOT4 CPTP DGAT1 DMAC2L DMTN DOK1 EIF1AY ELP1
ERMAP ERN2 GADD45G GBF1 GSTM1 H2AC14 HADHA HCFC1 HLA-DMA HPS4 IFIH1 IL27RA INO80D IPO8 IRF2 LOC399491 LRRC20 MAP4 MAPKAPK2 MNX1 MUC1 MYL4 NDRG4 NEK11 NMT2
NNT PCGF2 PCGF3 PDAP1 PDCD2 PHC1 POFUT1 POLR1HASP PPP6R2 PSTPIP2 RASAL2 RECQL5 RGS10 RNF125 RNF31 RPAP2 RPL10 S100A4 S100A8 SCRN3 SEMA3F SERPINA1 SFTPC SFXN3 SH3BP2
SLC16A3 SLC44A1 SLC47A1 SLC9A1 SMARCC2 SOCS2 SOX12 SSPN SUGP1 TFIP11 TGFB1I1 TMEM62 TRAK1 TRIM2 TRIM21 TUBGCP4 USP22 ZBTB17 ZBTB40 ZC3H12A ZER1 ZNF350 ZNF573 ZNF589 ZNF750

Decreased expression (98):
ABLIM3, ANXA2P3, ARMC6, ASPHD1, AVEN, BAX, BBC3, CAMKMT, CARD8, CBY1, CCT6B, CDK20, CEP97, CHMP7, CHST10, CNGB3, CRELD1, CTNNBIP1, CUL9, CWF19L1, CYP20A1, DENND4A, DNAJC13, ENTPD7, ERF,
ETAA1, FAM222B, FAN1, FAR2, FBRS, FBXW7, FCHO1, FLCN, FRAT1, FYCO1, GPX2, GTF2A1, GTF2I, H1-4, H2AC18, HIRA, HOXC10, IFI6, IFT22, IPPK, IRF6, JUNB, KCTD20, KDM5C, KRT13,
LOC257152, LOC642236, LRRC8E, MAPKBP1, MBIP, MBTPS2, METTL25B, METTL8, NALF2, NDE1, NEAT1, NECTIN3, NPFFR1, ORC1, PER3, PGPEP1, PILRB, PLEKHB1, PLPP2, PNRC1, PRPH, QTRT1, RNF126P1, RNF19A, SEMA4A,
SHARPIN, SLC27A6, SLC2A8, SMPDL3B, SNX16, SPANXC, SPRYD7, STX17, TAOK1, THBS3, THRAP3, TMSB15A, TPST1, TRAIP, TUBA3C, UBQLN4, USP27X, ZNF134, ZNF141, ZNF184, ZNF580, ZNF639, ZNF696
